Chk1 Blocks Phosphorylation Fam122A GSE158338 1
Homo sapiens, Enrichr library RNAseq Automatic GEO Signatures Human

Study: GSE158338
Set type: genes differentially expressed between conditions of a GEO RNA-seq study

Up-regulated or higher (250):
ABTB2, ACSL5, ACSM3, ADAMTS15, ADORA2B, ALDH1L1, ALDH9A1, ALDOC, ALPK2, AMPH, ANGPT1, ANOS1, APCDD1L, APOBEC3C, APOBEC3F, APOBEC3G, ARHGAP30, ARHGAP6, ARHGEF9, ARL4C, ARNT2, ASAP3, ASTN1, ATP1A2, ATP8A1,
ATP8B1, BDKRB2, BST1, C1R, C21orf91, C3, CACNG6, CACNG7, CANT1, CAT, CCN5, CD200, CD33, CD74, CD82, CDH12, CEMIP, CFB, CH17-260O16.1, CHRM3, CLU, COLEC12, CPA4, CREB3L1, CRISPLD2,
CSAG3, CSGALNACT1, CSMD2, CTSF, DAAM2, DDX53, DHRS2, DHRS3, DPYSL2, DSEL, DUXAP9, DYSF, ECE1, EDA, EDA2R, EFEMP1, EIF4E3, ELMO1, EMILIN1, EMP2, EPS8, ERBB2, ESR1, EVI2A, EVI2B,
FADS2, FAM111B, FAM20C, FBXO32, FGFR1, FHAD1, FN3KRP, GALNT15, GALNT7, GATA3, GATA6, GGT5, GIMAP2, GMPR, GPRC5A, GRAMD1B, GRK5, HEG1, HEPH, HLA-DMA, HLA-DMB, HLA-DOA, HLA-DPA1, HLA-DPB1, HLA-DQB1,
HLA-DRA, HLA-DRB1, HLA-DRB3, HLA-DRB4, HLA-DRB7, HLA-F, HS6ST2, IGFBP6, IGFBP7, IL13RA1, IL24, INA, IQGAP2, IRF1, JAM2, KIT, KLF11, KLHL4, KRT80, LGSN, LIMCH1, LIPC, LITAF, LOXL3, LRIG1,
LRP5, LTBP3, LXN, MACROD2, MAGEA1, MAGEA2, MAOA, MAP2, MAPRE2, MAT1A, MATN2, MELTF, MGAT5B, MICAL2, MTCL1, MYADM, MYO1D, NATD1, NCAM1, NCAM2, NCF2, NHS, NNMT, NOTCH4, NRG1,
OAS2, OAS3, P2RX7, PADI1, PAGE5, PAPPA, PAQR5, PASD1, PCSK9, PDGFRB, PDZD2, PHLDB2, PIEZO2, PLAAT4, PLD1, PLEKHG4, PLP1, PLXNC1, PMP22, POU6F2, PPFIBP2, PRIM1, PROM1, PRPS2, PRRX1,
PSMB9, PTGES, PTGS1, PTK7, PTN, RAB31, RFLNA, RGS9, RNF157, RP11-344N17.3, RP11-545J16.1, RRAGD, RUNX3, S100A10, SCARA3, SCG2, SEMA3B, SEPTIN6, SERINC2, SERPING1, SH3RF2, SHANK2, SHROOM2, SIRPA, SIRPB1,
SLC37A4, SLC7A3, SLCO1B3, SLIT3, SNTB1, SORBS1, SORCS3, SPARC, SPATA31C2, SPECC1, SPOCK1, SPTA1, SSX1, STAC, STAG3, STING1, TAFA2, TBCD, TBL1X, TCAM1P, TCEAL2, TENM4, TENT5A, TES, TESPA1,
TEX19, TGFB2, THY1, TIMP2, TIMP3, TMCC3, TMEM51, TMPRSS15, TMSB4X, TNFAIP2, TPBG, TRAM2, TRBC2, TRIM21, TUBA1A, UBE2L6, VCAM1, VSIR, WNT5A, WNT5B, WWC3, XIRP2, YES1, ZNF711, ZNF812P

Down-regulated or lower (250):
ABCA1, ABCC9, ABI3BP, AC098614.2, ACAD11, ADAMTS10, ADAMTS2, ADCY1, ADGRL4, ADPRH, ADTRP, AGMAT, AK5, ALDH5A1, AMIGO1, AOX1, AP005242.1, ARHGEF28, ARL10, ARRDC4, ARSD, ASNSP1, ASPNAT, BAMBI, BATF,
BBS7, BCL2A1, BEX2, BGN, BHLHE41, BMS1P10, C14orf132, C9orf85, CA12, CARD8, CARNMT1, CASS4, CATSPERT, CCDC120, CCN2, CD163L1, CD274, CDK6, CGREF1, CHRNA1, CLIP3, CMBL, CPVL, CSGALNACT2, CTSK,
CXCL3, CXCL5, CYB5A, CYP11A1, DCHS1, DCLRE1C, DNM1, DRC9, ECHDC2, EDN1, ELK3, EML1, ENTPD3, ESF1, ESM1, FAM120C, FAM169A, FAM221A, FBXO25, FBXO44, FGF13, FGF2, FGF5, GATA2, GCLM,
GHR, GLUL, GNG11, GNG4, GPM6B, GPNMB, GRB14, HOMER1, IDS, IL12A, IL12RB2, INHBA, INTS6, IQCJ, IQCJ-SCHIP1, KBTBD11, KCNK2, KCNT2, KDM7A, KRABD4, KRABD5, KRT79, KRT8P14, KRTAP2-3, KRTAP2-4,
L3MBTL3, LAMA1, LAMB3, LAMC2, LGI2, LONRF2, LRCH2, MAGEA10, MAGEA12, MAGED4, MAGED4B, MAGEE1, MAP7D3, MAPT, MCAM, MDFIC, ME3, MEIS3P1, MEIS3P2, MOXD1, MTSS1, NBEA, NIBAN1, NMNAT2, NMRK1,
NPR2, NRK, NUAK2, NUDT10, NUDT11, OGDHL, OLIG2, OR2W3, OR6F1, ORC5, OXCT2, OXCT2P1, PABIR1, PALM2AKAP2, PAPPA2, PCDH15, PCDHB10, PCDHB12, PCDHB14, PCDHB15, PCDHB2, PCDHB5, PCDHB6, PCDHB7, PDC,
PELI2, PID1, PIK3CG, PLXNA2, PNMA6A, PNMA8A, PPP1R9A, PRDM13, PSAT1, PSD4, PTGS2, PTPRN2, RAP1GAP2, RFK, RND3, RNF207, RP11-157G21.2, RP11-529A4.4, RP11-568K15.1, RP11-822E23.6, RP4-800G7.2, RPL22L1, S1PR3, SBSN, SDE2,
SIM2, SLC12A6, SLC22A3, SLC24A2, SLC25A23, SLC44A3-AS1, SLC4A3, SLCO3A1, SLITRK5, SMO, SNAPC1, SPANXB1, SPANXC, SPRY4, SPX, ST6GALNAC3, STOML2, TAF7, TAGLN3, TBKBP1, TENM2, TFE3, TFPI2, THNSL2, TIMP1,
TJP1, TNC, TRIM58, TRPA1, TRPC6, UBA1, UCHL5, USP32P1, USP51, VGLL3, VNN1, ZCCHC9, ZDHHC21, ZFAND5, ZFP28, ZFP30, ZNF100, ZNF136, ZNF140, ZNF141, ZNF253, ZNF254, ZNF256, ZNF260, ZNF354C,
ZNF383, ZNF420, ZNF443, ZNF470, ZNF493, ZNF506, ZNF569, ZNF570, ZNF585A, ZNF585B, ZNF605, ZNF606, ZNF607, ZNF674, ZNF675, ZNF680, ZNF708, ZNF71, ZNF717, ZNF718, ZNF799, ZNF804A, ZNF85, ZNF91, ZNF93
